CPC009 HCC515 6H-betamethasone-10.0
Homo sapiens, Enrichr library LINCS L1000 Chem Pert

Set type: genes differentially expressed after treatment with a drug or compound
Resource: https://clue.io/

Up-regulated or higher (34):
- ABCD3 (ATP binding cassette subfamily D member 3)
- ADH5 (alcohol dehydrogenase 5 (class III), chi polypeptide)
- ADRA2B (adrenoceptor alpha 2B)
- ANXA7 (annexin A7)
- APOC4 (apolipoprotein C4)
- ARFIP1 (ARF interacting protein 1)
- ARID5B (AT-rich interaction domain 5B)
- ASGR2 (asialoglycoprotein receptor 2)
- ATF4 (activating transcription factor 4)
- ATP2B2 (ATPase plasma membrane Ca2+ transporting 2)
- BCAP29 (B cell receptor associated protein 29)
- BTBD2 (BTB domain containing 2)
- BUB1 (BUB1 mitotic checkpoint serine/threonine kinase)
- C11orf71 (chromosome 11 open reading frame 71)
- CACNG5 (calcium voltage-gated channel auxiliary subunit gamma 5)
- CASP6 (caspase 6)
- CCDC59 (coiled-coil domain containing 59)
- CTSE (cathepsin E)
- CYTH1 (cytohesin 1)
- ERG (ETS transcription factor ERG)
- EXT1 (exostosin glycosyltransferase 1)
- GOSR2 (golgi SNAP receptor complex member 2)
- GRM5 (glutamate metabotropic receptor 5)
- HBS1L (HBS1 like translational GTPase)
- ICAM2 (intercellular adhesion molecule 2)
- KLHL21 (kelch like family member 21)
- LAP3 (leucine aminopeptidase 3)
- LGI1 (leucine rich glioma inactivated 1)
- NPHP4 (nephrocystin 4)
- PRCP (prolylcarboxypeptidase)
- SMNDC1 (survival motor neuron domain containing 1)
- SMYD3 (SET and MYND domain containing 3)
- TANC2 (tetratricopeptide repeat, ankyrin repeat and coiled-coil containing 2)
- TRIM13 (tripartite motif containing 13)

Down-regulated or lower (36):
ACTL7A, ADAMTS7, ALDH9A1, ALDOA, AMACR, ANK2, ASMT, BGN, BHLHE40, BNC2, BRD3OS, CARMIL1, CAT, CHST3, CLEC1B, COIL, DSP, FAM149B1, GRN, IFRD1, IQCH, LHX1, LSM14A, NRP1, NTRK2,
PKP1, PRPF18, RIMS2, SH3BP5, SOD2, SPINK2, SRC, TLE6, XBP1, ZNF821, ZNF83
